Organism: Homo sapiens
Source: CM4AI KOLF21J CRISPRi Gene Perturbation Atlas, Harmonizome

Up-regulated genes (530):
AARS2, ABLIM3, ACOT11, ACP7, ADAM20, ADM5, ADRA1D, ADSS1, AGER, AGPS, AIFM2, AKIRIN2, AKR7A3, AKT3, ALG8, ALG9, ALKAL2, ALOX15B, ANG, ANGPTL2, ANKRD42, ANKRD9, ANTXR2, AP3B1, AP4E1,
APOLD1, AQP5, ARL13B, ARMC7, ARMCX6, ARMH3, ARSJ, ASF1A, ATP10A, ATP12A, ATP6V1D, AVPI1, B4GALNT1, BAIAP2, BAIAP2L2, BCO2, BFSP1, BHLHE41, BICDL1, BOLA2B, BRPF1, BST1, C12orf60, C16orf86, C19orf47,
C1orf198, C2CD4C, C3orf18, C3orf62, C6orf163, C9, CA13, CACHD1, CACNA1I, CAMKV, CAMSAP3, CAPN13, CARMIL1, CASKIN1, CASP3, CASTOR2, CATSPER2, CBLB, CBLN1, CCDC137, CCDC142, CCDC177, CCDC198, CCDC200, CCDC63,
CCDC88B, CCDC9, CCL2, CCL28, CCNJL, CD200R1L, CD74, CD86, CDHR1, CDIP1, CDK3, CEP295, CEP63, CFAP210, CFAP221, CFAP44, CFAP74, CFAP92, CGREF1, CHMP4B, CHRNB4, CHTF18, CISD3, CLEC4A, CNIH2,
CNR1, CNRIP1, CNTFR, CNTN1, COL20A1, COL5A3, COL8A1, CORO6, CPD, CPEB2, CPXM1, CRYBG1, CRYL1, CSAD, CSPP1, CTSA, CTSB, CTSF, CUBN, CXCL17, CXCR2, CYP2B6, CYP39A1, CYP4X1, CYRIA,
DCDC1, DCLRE1A, DDTL, DERL3, DGKA, DHDH, DHRS13, DHRS2, DLL1, DLX3, DMGDH, DNAH5, DONSON, DORIP1, DPEP1, DPM2, DR1, DSCAML1, DUSP15, DUSP2, DUSP26, DXO, DYNLT3, DYNLT5, EEPD1,
EFCAB3, EFNB3, EGR1, EID3, ENTPD6, ERMARD, ETFBKMT, EXOC2, EXOC8, EXPH5, F12, FAM107A, FAM151B, FAM163B, FAM171A2, FAM184B, FAM89A, FAT1, FBXO3, FBXO43, FCRL5, FER1L6, FGF23, FHIP2A, FKBP6,
FLT3LG, FMO5, FNDC4, FRMPD3, FYB2, GABBR2, GALNT10, GARIN1B, GART, GATM, GBE1, GDF15, GFRA1, GFRA3, GHR, GLS2, GLUD2, GNMT, GOLGA8H, GOLGB1, GPAM, GPATCH3, GPHN, GPR183, GPR39,
GPR68, GRIA4, GRIN1, GRK7, GSS, GTPBP2, H2BC4, H3C7, H4C4, HACD4, HAP1, HAPSTR2, HASPIN, HCN2, HEPHL1, HHLA1, HIP1R, HLA-DMA, HSFX4, HVCN1, HYDIN, IFIT1, IFIT5, IFT70B, IGSF11,
IL15, IL22RA1, IMMP1L, INKA2, INMT, IQCM, IRF6, IRS4, ITFG1, ITGB8, ITPRIP, JUNB, KAT5, KATNB1, KCNC1, KCNH4, KCNMB3, KCTD18, KCTD4, KCTD9, KDM6B, KEL, KIF6, KIFC2, KLK8,
KLRK1, KMT2B, KREMEN1, KREMEN2, KRT86, LAG3, LHCGR, LHX4, LIME1, LIX1L, LRATD1, LRFN3, LRIF1, LRRC66, LRRCC1, LRRFIP1, LRRN2, LYPD1, LYPLA2, LZTR1, LZTS1, MAFA, MAGEE1, MAGEL2, MAGT1,
MAP3K20, MAPRE2, MCMDC2, MDK, ME3, MED19, MED31, MEDAG, METTL27, MICALL2, MICB, MIER3, MKRN2OS, MLANA, MORN2, MROH7, MSC, MTUS2, MTX2, MVP, MX2, MYL10, NAALAD2, NANP, NAV3,
NBPF15, NFKBID, NHSL1, NLRP7, NOP10, NOTCH2NLA, NOXRED1, NPIPB11, NPTX2, NRIP3, NRSN2, NRXN1, NUDT4, OBI1, OLFML2A, ONECUT1, OR10A5, OR2A42, OSGIN1, P2RY14, PACRG, PARVG, PCDHA10, PCSK1N, PCYOX1,
PDE6G, PDE9A, PDYN, PEBP4, PEX16, PKD1, PLCB2, PLCXD2, PLET1, PLSCR4, PLXNA3, POGLUT2, POLR2J2, POLR3B, PPP1R1C, PPP1R9B, PPP3CA, PPP3CB, PRH1, PRMT2IP, PRORP, PRPF38A, PRPH, PRRG2, PSPC1,
PTGDR, PTH, PTX3, PWP1, QRFPR, R3HDM4, RAB33A, RAB7B, RAP1GDS1, RASL11A, RBIS, RBM28, RCHY1, REC114, REEP1, RFX4, RFXAP, RGS4, RHEBL1, RHOBTB2, RIBC2, RIC8A, RINL, RNASEH2A, RNF103,
RNF122, RNF145, RNF34, ROBO2, RPH3A, RPH3AL, RSPO3, RTEL1, RTTN, S1PR3, SAMTOR, SASS6, SCN1B, SCTR, SCUBE2, SCX, SDC3, SEC14L6, SELENOI, SEMA3D, SEMA7A, SEPTIN4, SERP1, SERPIND1, SETD7,
SETDB2, SFRP4, SHC2, SHISA4, SHISAL2A, SHROOM1, SKIL, SLC13A5, SLC17A9, SLC22A2, SLC24A1, SLC24A3, SLC36A1, SLC44A4, SLC5A2, SLC5A9, SLC60A1, SLC7A6, SLC9A9, SMAD6, SNRNP70, SNTG1, SOX10, SOX6, SP8,
SPATA45, SPATS1, SPDYE16, SPESP1, SPOCD1, SPON1, SPPL3, SRSF12, STAB1, STAC3, STAG2, STAT4, STEAP2, STEAP3, STIMATE, STK36, STMN2, STRBP, SUN2, SV2C, SYS1, SYT9, TAC4, TAF4, TBC1D10A,
TBC1D9, TBL2, TBX6, TCF7, TCL1A, TDP2, TEPSIN, TESC, TGFB3, THAP3, TIRAP, TLE5, TLE6, TLR2, TMEM109, TMEM116, TMEM171, TMEM176A, TMEM198, TMEM213, TMEM25, TMEM278, TMEM62, TMEM8B, TMPRSS4,
TMUB2, TMX4, TNFAIP2, TNFSF10, TNK1, TOMM34, TPST1, TRDN, TREH, TRHR, TRIM21, TRIM39, TRMT61A, TRPA1, TRPC6, TRPM2, TSLIG3B, TTC32, TTYH2, UBXN4, ULK4, UNC5C, UPK1B, USP2, VASH1,
VIL1, WBP2NL, WDR43, WFDC1, WNK4, WNT9A, WRNIP1, YPEL2, ZBTB7C, ZCCHC4, ZDHHC19, ZDHHC23, ZEB1, ZFPM2, ZNF136, ZNF225, ZNF23, ZNF440, ZNF488, ZNF501, ZNF572, ZNF583, ZNF70, ZNF737, ZNF750,
ZNF776, ZNF827, ZNF879, ZSWIM1, ZXDB

Silenced gene: DDX24
